# GSE242647 2 V 3 ADIPONECTIN MOUSE

Organism: Mus musculus
Source: Enrichr library RummaGEO DrugPerturbations 2025
Set type: genes differentially expressed after treatment with a drug or compound
Resource: https://rummageo.com/

Up-regulated or higher (1580):
Hsd17b7, Ogt, Actn1, Ldha, Kalrn, Echdc1, Brat1, Mtcl1, Nicol1, Smg6, Hapln4, Srr, Tmem65, Clcn3, Fam3a, Bsn, Ccdc6, B3gnt3, Chkb, Vstm5, Ostf1, Dusp14, Cic, Eif2ak3, Bcar3,
Zfp654, Naglu, M6pr, Plin2, Tor1b, Eci2, Dnajc21, Gjb4, Pxdc1, Pgrmc1, Slc27a4, Shc4, Dgat2, Ston1, Kctd9, Rnf144b, Rpl13a, Glt8d1, Ktn1, Kdm7a, Cracr2b, Tgfbr2, Cd44, Pigq, Igf1r,
Ptgs2, Fgfr1, Insig2, Parp6, Sigmar1, Smox, Ppp1r12b, Cd53, Tmem260, Mapk8, Trpt1, Ripk3, Adam10, Apold1, Vps13d, Rnf34, Ric8a, Loxl4, Srsf5, Pla2g12a, Abhd16a, Pear1, Pgbd1, Efhc1, Sun1,
Mettl23, Ccnl2, Fahd1, Fbxo42, Vhl, Trip4, Ikbip, Slc10a7, Ppp1r3e, Cyp26b1, Prkch, Serinc1, Ddit4, Adamts4, Mxi1, Fkbp1b, Zfp462, Zbtb7b, Nid1, Pla2g7, Nos3, Plbd2, G6pc3, Nnmt, Ube2o,
Kitl, Ccni, Cisd3, Gdi1, Pkp2, Cd34, Mcf2l, Vamp2, Dnhd1, Htr2a, Zfand3, Mxd4, Adipor1, Blvrb, Plch2, Dnajb2, Bloc1s3, Uvssa, Evi5l, Ppp2r5a, Snca, Cyth1, Trappc6a, Arpc1a, Tulp4,
Ppme1, Slc41a1, Ascc2, Dusp4, Clic4, Ncam1, Spag9, Lama5, Ss18l1, Porcn, Galnt3, Cmip, Stk36, Ociad2, Rnf145, Tbc1d8b, Mafk, Cmas, Man1a, Cfap251, Tuba1a, Dhrs9, Tmt1b, Ttc9, Snapc1,
Tusc3, Ccdc137, Hoxb3, Stat6, Hmgcl, S100a6, Hilpda, Daam1, Slc9d1, Nupr1, Creld1, Ngef, Lonrf3, Sdc4, Trim41, Eme2, Il10rb, G6pdx, Chmp2a, Lpin2, Pdcd6ip, Cyb5r3, Cldn12, Clip4, Gnaq,
Rock2, Clptm1l, Epha4, Acp2, Zfc3h1, Ccn1, Sdf2, Mfap3l, Gpr108, Brox, Dcbld2, Mllt3, Rab6a, Fbxo10, Fbxw9, Phlda1, Ptprn, Sft2d2, Phldb1, Chd9, Sri, Slc19a2, Smurf1, Pgam1, Plekhn1,
Cdk2ap2, Jun, Mif, Kif1c, Pld2, Hook2, Pacs1, Adam9, Kdelr2, Srxn1, Anxa3, Fzd7, Stk24, Klhl3, Osgepl1, Uhmk1, Add1, Itsn2, Bsg, Plcb1, Prkcsh, Dhrs7, Clk3, Rnf19a, Fyttd1,
Kifap3, Garin1a, Picalm, Fndc3b, Vps13b, Ccdc157, Lnpep, Rgp1, Proser2, Thbd, Rnf217, Heg1, Snap47, Snx21, Fam161a, Icmt, Rabl6, Pik3cb, Plpp1, Arid3b, Tmem63b, Anp32a, Appl2, Tmem42, Ripor3,
Carns1, Cnrip1, Zswim4, Kdm2a, Kdm3a, Ptpn22, Ndufv3, Hcfc1r1, Tom1, Tex264, Cttn, Atxn7l1, Rnf207, Ergic3, Notch4, Bcorl1, Ankrd50, Pgrmc2, Entpd1, Aatk, Calcoco1, Cpeb2, Mthfd1l, Rras, Plau, Alg9,
Klf10, Jcad, Vil1, Stk39, Myadm, Ikbke, Ddx17, Gls, Ikbkg, Rap1b, Cflar, Ankrd37, Arid2, Enkur, Tmbim6, Rcor2, Lamc2, Zdhhc24, Dennd6a, Nisch, Ldb1, Kctd5, Inpp5d, Nkiras2, Pfkfb3,
Hectd4, Suz12, Rhoc, Ell, Rsrp1, Cttnbp2nl, Arpc1b, Mettl21a, Prune2, Aldh18a1, Arsa, Emc3, Cbln3, Rapgef2, Cant1, Fam167a, Fbxl20, Shc1, Crhbp, Shroom4, Unc119b, Tpbg, Manea, Tsc22d3, Dtx2,
Lrba, Adam15, Lrrfip1, Nectin2, Tnfrsf18, Me2, Usp8, Rasa2, Kdm5a, Bcl2l11, Rassf5, Eeig2, Per2, Apaf1, Pecam1, Acp6, Glipr1, Spty2d1, Kcnq1, Mpp2, Hbegf, Phc3, Zeb2, Gpat3, Lrp10,
Odaph, Nynrin, Kat6b, Zdhhc12, Atxn7, Erc2, Prdm16, Rcor1, Sulf1, Atp11b, Gpr146, Sirt6, Fer, Ccnd1, Podxl, Nrn1, Acox3, Ppp1r14a, Fyn, Smim3, Cln8, Maged1, Dpagt1, Pla2g15, Irgq,
Cyth4, Mvp, Max, Lemd2, Rubcn, Cbln1, Cd81, Errfi1, Sike1, Xpnpep2, Anxa7, Plet1, Pakap, Slc67a2, Bcl2l15, P4hb, Ndfip1, Smad3, Ldlrap1, Acvrl1, Apln, Fbxl2, Cnksr3, Lrsam1, Tmem230,
Arl6ip5, Pde4b, Gopc, Arpc5, Osbpl5, Mrgpre, Banp, Atl1, Gpr162, Tsku, Tcf25, Trim35, Hdac3, Invs, Piezo1, Slc25a39, Arih2, Cnp, Rusc2, Nhlrc3, Cdh13, Junb, Derl1, Fermt2, Atp2a1,
Magi3, Zfp653, Plxna4, Zmiz1, Rassf1, Mboat7, Dlc1, Nos1ap, Araf, Asah2, Prkcg, Klf4, Rlf, Copz2, Tspyl2, Zfr2, Mfn2, Mex3d, Fhip2b, Rufy2, Bphl, Tle3, Cda, Fam114a1, Pdlim5,
Tsc22d4, Map6, Zbtb38, Tmem51, Nop53, Selp, Ttc12, Rap2a, Sdcbp2, Atp13a2, Mfap3, Dop1b, Tbc1d1, Stc1, Eaf1, Vmp1, Strip1, Dennd5a, Nfkbiz, Kctd16, Gabarap, Map3k1, Map2k4, Ubn2, Jmy,
Agbl5, Usp32, Pbxip1, Slc25a1, Zfp516, Mettl27, Bhlhe40, Zfp513, Lxn, Hsd3b7, Ptprf, Ctsd, Chchd5, Scaf1, Sertad1, Ap3m1, Phospho1, Whamm, Plekhg1, Maff, Zmym2, Oxsr1, Nrxn3, Pim2, Ppp1r13l,
Dhh, Slc48a1, Malrd1, Cacfd1, Rhbdd1, Cenpb, Esam, Llgl1, Chac1, Fbh1, Prkcd, Adipor2, Tcp11l2, Ndrg1, Ano6, Sema3f, Parp3, Megf8, Dennd4b, Reck, Nlrc5, Plod1, Ppp1r3b, Atg4c, Ciz1,
Pdk3, Tepsin, Rhoa, Anxa2, Ablim3, Map9, Cnih1, Sdccag8, Dbn1, Ntrk2, Rassf2, Rnf181, Haghl, Kank3, Rabep2, Fbxo21, Chst1, Fhl2, Klhl21, Nr1h2, Atp8a1, Sh3bgrl3, ISOC2, Htatip2, Sccpdh,
Polk, Slc1a4, Tinagl1, Tex26, Rnf24, P4ha2, Pcyt2, Zbtb43, Nipal1, Rundc3b, Mettl25b, Prmt2, Zbtb4, Wbp1, Zfp652, Efr3b, Agpat4, Gnb5, Hacl2, Meis2, Jund, Tspan15, Procr, ZNF395, Metrnl,
Wsb2, Fastk, Trip12, Tctn1, Tet2, Csrp1, Itpkc, Galnt11, Tnfrsf9, Slc2a8, Nr3c1, Snapin, Ptpn23, Tdrd7, Tmem127, Saraf, Kcnc2, Tpm4, Mindy2, Xylt2, Carhsp1, Crocc, Chrnb1, Eid1, Isg20,
Dock7, Kctd10, Elac1, Rap1gap2, Filip1l, Tmem45a, KIAA1958, Abcc1, H6pd, Hivep1, Os9, Myo7a, Kdm6b, R3hdm4, Bnip1, Arhgef11, Atp7b, Ptprj, Rbms2, Tmem115, Rab5b, Fam219a, B4galt3, Dusp8, Ugp2,
Vopp1, Ocrl, Plpp5, Naga, Zbtb18, Snx25, Papss1, Niban1, Hprt1, Bhlhe41, Selenon, Timp2, Usp22, Tasor, Vapb, Ptger4, Rhobtb1, Rest, Naprt, Ntmt1, Sulf2, Epha2, Zfp106, Tmem263, Pak3,
Zfand6, Fam107a, Jmjd6, Ccng2, Flnb, Sgtb, Scp2, Tbkbp1, Ddah1, Smtn, Galk1, Fbxl14, Dnajb4, Tmem63a, Rapgef4, Abi2, Itpk1, Rgs2, Klk8, Egln1, Pgm2l1, Rnf13, Ap5b1, Vma22, Bag2,
Pfkm, Rap1gap, Plaur, Fst, Spaca6, Bach2, Bmpr2, Dhrs1, Lims2, Slc44a1, Itgav, Bmp4, Polr3g, Spidr, Kank2, Nxf1, Trp53i11, Trpm4, Fer1l6, Flnc, Glipr2, Mapk6, Tmem72, Samd4, Usp53,
Tshz3, Kmt2e, Nbeal1, Tor1aip2, Mertk, Alox5ap, Coq8b, Itgb3, Cds2, Sap18, Fads3, Atg9a, Zbtb25, Cast, Lpin3, Stx7, Phactr4, Hax1, Smurf2, Crebl2, Map3k20, Kdm5c, Fam3c, Per3, Slc23a2,
Slc25a36, Hmcn1, Amn1, Mmp24, Pctp, Calml4, Msln, Gad1, Lats2, Avpi1, Vps37a, Tspan7, Bdnf, Pkn1, Pgk1, Sars1, Katnip, Ptch1, Rabac1, Celf2, Tlcd3a, Glmp, Lcor, Rhbdd2, Ppox,
Nmt2, Fosl1, Myl6, Slc30a9, Spire1, Snx13, Mturn, Rhou, Cnn2, Fam234a, Kcnf1, Spred2, Smim15, Atxn7l2, Klf3, Cfap57, Slc12a4, Cdc42bpb, Rras2, Ciart, Map1lc3a, Rnase4, Bcar1, Rnf39, Pgp,
Dnase1l3, Cd274, Dazap2, Nktr, Gpr35, Actg1, Arhgap28, Angptl4, Lmln, Psmd8, P4ha1, Inafm2, Fam117b, Hapstr1, Pdgfd, Nab2, St3gal2, Rassf9, Palld, Sbno2, Mustn1, Sec24c, Arnt2, Smad7, Nap1l4,
Ugdh, Tspan17, Hoxb9, Edem2, Glg1, Arfip1, Dhx57, Peds1, Sra1, Vdac1, Bcl10, Ssh1, Phtf1, Syt17, Arhgdib, Cnppd1, Cdc42ep3, Irf2bpl, Trio, Fbln2, Spint2, Synm, Yif1a, Acvr1b, Cdh26,
Trpc1, Dennd10, Prdx5, Klhdc8a, Mbnl2, Mtcl2, Mpzl3, Fez2, P2rx7, Suco, Acer2, Slc20a1, Wdr26, Rnf126, Ralgapa2, Ackr3, Czib, Map2k1, Rin1, Pdpr, Hk2, F11r, Sf3b1, Hexb, Slc39a13,
Myh9, Sptbn1, Atp6v0b, Amotl2, P3h3, Cope, Rnasel, Pttg1ip, Mapre3, Alg11, Coro1b, Lrrk1, Trim3, Dnajc5, Hgs, Sqle, Atrnl1, Arid3a, Agpat5, Tmem259, Gfpt1, Als2cl, Klf6, Ampd3, Myo9b,
Tjp2, Arf4, Ppard, Il13ra1, Setx, Lgals3, Atp2b1, Fam13b, Pcdh7, Wdr1, Syce2, Zfand2a, Atp6v0e, Plxnb2, Rapgef1, Emp1, Rbpj, Rnft1, Fbxo32, Prkab2, Rhob, Stim2, Fam114a2, Nhsl3, Phf10,
Nedd9, Man2b2, Rtn4, Gadd45a, Ccdc66, Smim14, Spryd3, Foxo3, Ctxnd1, Peak1, Macf1, Thsd7a, Fignl2, Wdr54, Tom1l2, Nudt18, Prnp, Plxna2, Entpd5, Il24, Rps6ka4, Cd47, Aph1b, Tor4a, Eif1b,
Zfp609, Spata6, Arpc2, Nrg1, Steap2, Fbxl5, Inf2, Dusp10, Npepps, Tmsb10, Btbd8, Praf2, Rab34, Tafazzin, Rap1gds1, Vps39, Stambp, Gpalpp1, Slc16a13, Rundc3a, Micall1, Fam171a1, Adgrg2, Chsy1, Gbe1,
Sh2d5, Aldoa, Polm, Trib1, Apba3, Srgap3, Spsb1, Layn, Clk2, Tnrc18, P2rx4, Tcta, Ahnak2, Ghrl, Wdtc1, Ptp4a2, Plat, Itgb4, Ap2b1, Garin1b, Gmppa, Tmem154, Antxr2, Gpr107, Pcyt1b,
Cd55, Tmem179b, Ctsa, Sqstm1, Ankzf1, Clybl, Dnal1, Cept1, Ccnt2, Mink1, Plod2, Tcim, Use1, Sec16a, Arhgap23, Ankrd1, Tecta, Wsb1, Wnk1, Ptpre, Bnip3l, Zdhhc20, Tbc1d2, Cryz, Sema4g,
Dusp1, Clk1, Adgrf1, Plvap, Dram2, Mtss1, Rab5a, Map3k4, Acsbg1, Fbxl17, Tspo, Ormdl3, Ip6k2, Trp53inp2, Mrs2, Emcn, Nsun2, Ajuba, Taldo1, Idua, Tbcel, Dpep2, 2510039O18Rik, Tmem170b, Ccdc50,
Card19, Ntn4, Hmox1, Ahnak, Fam168a, Nt5dc3, Dusp5, Higd1a, Msi2, Atf3, Tmsb4x, Srgn, Jmjd8, Sidt2, Golga7, Srebf2, Dixdc1, Fkbp8, Casp6, Tmem184c, Pfkp, Rfk, Tspan33, Dag1, Mcub,
Tmem60, Lbh, Klhl26, Slc16a3, Sorbs2, Synpo, Pcid2, Atp13a3, Atxn2l, Adm, Lmo7, Rnf14, S100a10, Emilin2, Swap70, Soat1, Etfrf1, Serpine1, Ndrg4, Khnyn, Arl3, Slc45a3, Csnk1a1, Csnk1g1, Ctnnd1,
Tcn2, Raph1, Erlin2, Cobl, Rnf11, Cbx7, Tpm1, Atg9b, Elf4, Kcnh2, Hdlbp, Pla2g4a, Nampt, Lgi2, Tiparp, Adam8, 2900026A02Rik, Golgb1, Mkrn1, Fau, Pim3, Ptprk, Pfn2, Nbr1, Lrp6,
Cited2, Cyld, Agl, Itga7, Endog, Mllt6, Prdm8, Oga, Naa80, Nckipsd, R3hdm1, Tslp, Prelid1, Rnf6, Pxk, Khdc4, Tnc, Kdelr3, Ccn2, Mapk8ip3, Pgm1, Acox1, Spred3, Rora, Noct,
Trp53rkb, Psap, Zfr, Ccnl1, Boc, P2ry2, Grb2, Crim1, Ero1a, Rprd1a, Zfyve27, Insr, Ackr2, Ube2z, Lonp1, Rsbn1, Adam17, Cgnl1, Tbc1d24, Cyp19a1, Pafah1b3, Sap30, Lonrf1, Tenm4, Cpne2,
Eif4ebp1, Ubald1, Ppp1r15a, Dipk2a, Fgd3, Hikeshi, Sav1, Nek1, Hif1a, Oaf, KIAA0040, Adgrf5, Gde1, Rgs16, Jarid2, H13, Gba1, Glb1, Inpp5k, Rabgef1, Shank1, Dyrk1b, Kctd11, Shb, Gsn, Tnk2,
Slc2a1, Capn5, Ier3ip1, Golga2, Ccdc163, Clock, Src, Abca1, Rarg, Wdfy1, Ankib1, Fbxo4, Dip2c, Fndc3a, Ypel5, Adpgk, Atat1, Jkamp, Bst1, ZNF292, Med21, Rinl, Tbc1d9, Rft1, Flna,
Alas1, Ccdc9b, Spns2, Pofut2, Fxyd5, Kprp, Maml1, Scn5a, Hoga1, Rab18, Esd, Orai1, Sesn2, Endov, Zc3h7a, Stom, Camk2d, Ccdc90b, Hip1, Lasp1, Rnf130, Msantd3, Sema6d, Tpi1, Chmp5,
Rbfox2, Mapk7, Ecsit, Necap1, Mmp11, Gys1, Exoc6, Klhl5, Ypel3, Plekha2, Myc, Sash1, Arhgef28, Gdnf, Rhoj, Klf2, Pfkl, Csnk1e, Slc37a4, Abr, Afap1, Tspan5, Nsun3, Ufsp2, Samtor,
Fn1, Piga, Cyth3, Pde6h, Vegfa, Cry2, Plekhb2, Mxra8, Comt, Ptges, Vldlr, Slc30a7, Rraga, Grsf1, Tnks, Ier3, Tef, Abhd18, Nr1d1, Ost4, Dnajc16, Mrpl43, Cd151, Socs3, Dap,
Lrp1, Baalc, Mboat2, Cep170, Prr13, S100a11, Mims1, Noxo1, Parp16, Rnd1, Ccnd3, Xdh, Cul9, Mnt, Gzf1, Lgr6, Nabp1, Kbtbd7, Smtnl2, 4833439L19Rik, Prrg2, Ramp3, Pkdcc, Zdhhc9, Tmem167b,
Gfpt2, Myo9a, Tmod3, Gprc5a, Tank, Stam, Gak, Esyt2, Bcl2l2, Numbl, Arid5a, Msrb1, Ddr2, Pals1, Ywhag, Ift172, Akap9, Nyap1, Txnip, Bmal1, Kcna1, Ptk2b, Capn2, Tpd52, Flt4,
Itpripl2, Chpf2, Bcl9l, Cdc50a, Klc4, Zdhhc5, Gtf2e2, Cox7a2l, Atp8b2, Triobp, Numb, Dab2ip, Prdm4, Kmt5b, Pkm, Ptpn12, Zswim8, Plscr3, Nagk, Acbd3, Ifnar1, Riok3, Mdm2, Plekhg2, Cnot7,
Col12a1, Rab24, Gprc5b, Mthfsd, F2r, Tnfrsf8, Pdk1, Midn, ZNF446, Tead1, Arid4b, Ptrh1, Tbl2, Fes, Rab11fip5, Cdon, Atosb, Prkx, Asph, Ilf2, Ankrd11, Pkd1, Anxa4, Narf, Pdlim7,
Slc35a2, Gpx4, Fosl2, Cavin3, Zdhhc1, Cpq, Apbb1, Lrrc32, Soat2, Pnpla8, Ext1, Slc26a1, Isca1, Leprot, Ring1, Wipi2, Dnaaf9, Lmf1, Chd2, Tmem71, Rac1, Itga9, Marf1, Kif2a, Lmbr1l,
Tsc22d1, Enpp5, Cdkn1b, Stx2, Uckl1, Fam162a, Xpnpep1, Dmtn, Nadk2, Atp10a, Lrp5, Pdyn, Irs2, Zfyve1, Itgb1, Golga1, Spg21, Diablo, Rnf128, Hdac6, Maco1, Gcc1, Kdm4b, Hk1, Pltp,
Bnip3, Tmx4, Casp8, Vcl, Natd1, Plpp6, Phf1, Ahdc1, Itm2b, Pglyrp1, Egln3, Vwa1, Chst3, Pgd, Cul4a, Ulk3, Ikzf2, Rpl18a, S1pr1, Efcab3, Mrpl24, Nbeal2, Ccdc134, Ninj1, Cdh23,
Slc16a11, Syne1, Dsel, Per1, Lrrc45, Litaf, Abcb6, Ap2a2, Mast4, Cenatac, Pnrc1, Cav1, Arhgef12, Wfs1, Rara, Slc35f5, Gsap, Ugcg, Tmed4, Cald1, Ypel2, Parp4, Myo1h, Cyrib, Tk2,
Tsr3, Ankef1, Foxf1, Mycbp2, Mix23, Qsox1, Cirbp, Mthfr, Frmd6, Gpr17, Dnajb1, Tbc1d30, Otud1, Spry2, Ap5z1, Fmn1, Arhgap22, Dst, Gapdh, Sgms2, Trrap, Alkbh5, Mafg, Bcl6b, Atp5f1d,
Ccdc28a, Mea1, Herpud2, Epm2a, Slc41a2, Slc27a3, Epg5, Tnfaip2, Exoc7, Kcne3, Dhx32, Arfgap3, G3bp2, Pgf, Radil, Garin5a, Gramd4, Tmem59, Galc, Rassf3, Sh3yl1, Lynx1, Cwc25, Cfap68, Tsnax,
Arhgap5, Tsc22d2, Abcd4, Gadd45b, Pcgf5, Wdcp, Rictor, Hdac9, Flt1, Eps15l1, AU040320, Tspan12, Lyve1, Dpf1, Nphp3, Grhpr, Epm2aip1, Trim16, Sertad2, Ttyh3, Wbp1l, Mllt11, Setd5, Panx2, Trim2,
Slc7a11, Tnfaip3, Prss22, F2rl2, Tmem184b, Dctn3, Ap5m1, Acbd5, Trib3, Dock5, Klc1, Mov10l1, Copg1, Frzb, Cdkn1a, Tmc3, Gabbr1, Myo1c, Cntnap1, Ezr, Tbc1d23, Yipf3, Stx5a, Gata3, Zswim6,
Nlgn2, Tgfa, Zbtb35

Down-regulated or lower (1349):
Cdc42ep1, Mrpl12, Pola2, Pkmyt1, Nhp2, Thop1, St8sia4, Ppp1r7, Racgap1, Naf1, Ddx46, Hdac1, Prps1, Trmt10a, Kif22, Akap1, Cdc6, Cenpw, Armc6, Tgfbr3, Timm13, Spast, Lyl1, Hat1, Ap1s1,
Rnf26, Pwp2, Ints6l, Bambi, Ncapg2, Nefl, Rcn2, Ldb2, Ca13, Rbm10, Zmym1, Arhgap19, Slc25a12, Cdc45, Cdca5, Cks1b, Rwdd1, Glo1, Prps2, Impa1, Kif18a, Herc6, Mgat4a, Ndc80, Gusb,
Bccip, H3-3A, Ptp4a3, Tomm20, Nhsl2, Rpa2, Polr1b, Cpne3, Snrpe, Chtf18, Dnaja1, Tcf12, Sh3gl3, Maml3, Dbf4, Prkar1a, Samhd1, Atp5f1b, Med4, Cycs, Bid, Nans, Smarcd1, Ssr1, Rbbp4, Hpf1,
Mpp1, Kif20b, Rdh11, Eml4, Recql4, Gimap4, Troap, Rrm1, Mrpl16, Hp1bp3, Sf3a1, Nap1l1, Acat1, H2ax, Prdx3, Lyar, Gart, Srsf6, Neil3, Urb1, Mis12, Specc1, Pmm1, Glrx5, Cbx5, Heatr3,
Vdac2, Nfatc3, Lmnb2, Pcmt1, Wdfy2, Traip, Sucla2, Kmt5a, Mtmr2, Esco2, Tacc3, Noc3l, Dpy19l3, Ccdc86, Aurkb, Acaca, Psmd2, Cdt1, Uba1, Uba2, Gypc, Prr5l, Txn2, Nol10, Tbca, Lgals1,
Cenpn, Smc1a, Pip4p2, Ttc27, Ubap2l, Dnajc13, Thada, Rgl1, Rpap3, Atp5f1a, Tbc1d31, Tmpo, Fkbp3, Nup205, Pnn, Vps36, Eif2s1, Acsl4, Metap1, Mtch2, Erlin1, Pold2, Meaf6, Uhrf1, Eif4a3,
Dnajc3, Smarcc1, Poc1a, Chtop, Rrp9, Ahr, Shmt1, Parp1, Cpt1a, Glrx3, Ttf2, Rfwd3, Stil, Cit, Tomm40l, Atad5, Gli3, Map2k3, Ccdc117, Maz, Man2a1, Tnfaip1, Mrpl35, Ezh2, Gprasp3,
Lsm4, Mical2, Odc1, Herc2, Ide, Opa3, Snrpd2, Smad5, Dpy19l1, Pabpc4, Nup153, Nol11, Exosc1, Rad51ap1, Cip2a, Snx5, Dhx29, Atp5me, Ranbp3, Lsm3, Tgfbr1, KIAA0586, Abcb7, Mapre2, Cenpq,
Vbp1, Dglucy, Nudt4, Zc3h15, Fkbp11, Mastl, Polr1a, Psmd1, Fancd2, Nfyc, Mdc1, Chchd3, Sdhb, Kntc1, Ankle1, Mrps27, Wdr76, Ildr2, Ccdc15, Cct5, Mad2l1, Dock4, Chaf1b, Map4k4, Mphosph8,
Nusap1, Cep55, Ep400, Api5, Mmgt1, Cox5a, Cpsf1, Ppig, Emc8, Fmnl3, Smpd4, Dek, Clec1a, Gdf11, Elavl1, Usp12, Exoc5, Tnfsf4, Cyb5b, Hnrnpa2b1, Topbp1, Anp32b, Zgrf1, Qser1, Ndufaf2,
Mtap, Acad9, Noa1, Slc31a1, Rcc1, Jpt2, Ints10, Eftud2, Bmp1, Brip1, Hey1, Gas2l3, Ndufs2, Brms1l, Aurka, Rad51, Brd3, Prkar2a, Cdc25a, Edaradd, Azin1, Srsf1, Vim, Ifi35, EIF2S3,
Tsr2, Bora, Mars2, Chd1l, Mybbp1a, Pif1, Rps2, Wdr55, Cdk2ap1, Adarb1, Top1, Chtf8, Ets2, Fus, Rtca, Pard3, Lmna, Ckap5, Msrb3, Supt16, Prep, Stoml2, Anapc15, Atp1a1, Nol9,
Pclaf, Gga2, Hsd17b4, Cep128, Kif2c, Rgcc, Blm, Ipo7, Gtpbp4, Pcyox1l, Pus7, Gnl3, Sf3a3, Msh2, Atp5if1, Ahsa1, Haus7, Stat1, Tars2, Pa2g4, Zfp41, Prmt1, Mrps22, Uqcrc2, Slain2,
Otud4, Batf3, Tsr1, Kif11, Wdr75, Mecr, Mcu, Nasp, Mxd3, Eme1, Tbc1d2b, Prpf8, Fads1, Chchd1, Rbbp7, Akt1, She, Fkbp4, Nudt5, Eri1, Vps13c, Mki67, Tfdp2, Tcf20, Tardbp,
Lnpk, Bdp1, Drg1, Hnrnpu, Med1, Slc25a22, Lap3, Asf1a, Exoc3l2, Ect2, Rsl1d1, Mcm3, Lgmn, Paxip1, Gpatch4, Nsl1, Cdk2, Nsmce4a, Pbdc1, Mre11a, Aggf1, Banf1, Espl1, Fbxo5, Hdac2,
Exosc9, Prmt3, Ndufa5, Dlgap5, Nup160, Sort1, Prag1, Eif2b1, Sae1, Phgdh, Rpf2, Cyp51, Grwd1, Lpar6, Man1a2, Lsm2, Kat2a, Ubtf, Atg3, Nup214, Mettl13, Lsm6, Gprin3, Ttk, Tmem120a,
Nup85, Pphln1, Polr3h, Cdca7, Lpcat1, Trim37, Rcn1, Gtf3c2, Mrps28, Fkbp9, Kif20a, Mtbp, Kars1, Umps, Ncapg, Ltn1, Top2b, Pdf, Ptms, Ccdc22, C1qtnf6, Rps6ka2, Nqo2, Rpn1, Orc2,
Slc12a2, Mcm7, Syncrip, Rad21, Dhx9, Cdk1, Pnpt1, Ercc6l, Ppm1d, Psmc2, Oxtr, Depdc1b, Pcnt, Ints7, Ddx1, Cenps, Arhgap18, Glud1, Mtfr2, Ccdc88c, Casp8ap2, Snrpb, Cct8, Rps6kb1, Foxm1,
Mtr, Hmgn5, Slc5a6, Nedd4, Idh3b, Lin9, Poc1b, Agfg2, Usp1, Pi4k2a, Adgrl1, Srm, Cerk, Telo2, Mlh1, Lratd1, Slc25a32, Hmgn1, Sumo1, Ppip5k2, Rif1, Khdrbs1, Cep89, Chek1, Kdr,
Diaph3, Mphosph9, Haspin, Obi1, Tmed2, Kif14, Uqcrb, Pdia6, Stip1, Ggta1, Sass6, Adam12, Ddx11, Prmt7, Nup43, Myef2, Pbk, Camkk2, Il6st, Ptar1, Cdk5rap2, Rbl1, Cachd1, Cct2, Washc5,
Gfm1, Xpo4, Mrpl3, Mdn1, Hnrnpdl, Rpl6, Wdr46, Cpsf2, Hmmr, Tmem204, Ralgds, Eif2b4, Hus1, Gsto1, Tcf19, Recql, Brix1, Lpcat4, Hoxd9, Mybl2, Arpc3, Npm3, Plk1, Nit2, Arhgap27,
Sfpq, Pds5a, Sod1, Slc8a1, Heatr1, Abtb3, Zfp706, Xtbd1, Prpf19, Cks2, Rnf213, Tubg1, Tcof1, Pttg1, Hnrnpc, Ssr2, Ak3, Polg, Serpinh1, Cmtm4, Eif3d, Cdc20, Slc11a2, H1f0, Kif15,
Rpp40, Abcf2, Rfc5, Nrros, Tipin, Pkp4, Fignl1, Nsd2, Qdpr, Sephs2, Ly6e, Dennd5b, Ccnf, Naca, Pwp1, Lrrc59, Bpnt1, Mcm5, Fat4, Eif4enif1, Wdr77, Nabp2, Lin54, Cenpp, Pfas,
Mtrex, Dkc1, Dsn1, Wdr62, Exosc2, Manf, Skp2, Hnrnpr, Bag1, Filip1, Cep192, Cdc123, Ddx27, Rcc2, Riox2, Brca1, Apex1, Lman1, Aifm1, Cpsf3, Larp4, Ing5, Slc16a10, Thap12, Senp1,
Arrb1, Rufy1, Phf5a, Cdkn3, Ubr1, Samd5, Pmf1, Arl6ip1, Melk, Alyref, Bckdhb, Snn, Cep68, Tfrc, Pitrm1, Dbi, Gspt1, Ska3, Ppid, Rsad2, Pop5, Fam53b, Itpa, Nucleolin, Ppp5c,
Rrs1, Hadhb, Ddias, Plpbp, Aen, Jag1, Pin1, Ruvbl1, Parp12, Fanca, Idh2, Mcm10, Efnb2, Plaa, Orc6, Dhx33, Bub1, Tbl3, Chka, Rad50, Atp1b3, Nptxr, Naa15, Cdk4, Mrps7,
Puf60, Clec14a, Dscc1, Cox6a1, Atic, Skic3, Serbp1, Usp24, Nup37, G3bp1, Dhfr, Kpna3, Eif4e, Psmc1, Birc5, Iqgap3, Rae1, Exo1, Stmn1, Aspm, Ifrd2, Gtf3c6, Disp2, Dnajc9, Ddx21,
Tomm5, Calm2, Oxct1, Cbx3, Hint1, Pole, Huwe1, Elovl5, Nolc1, Idh3a, Ipo5, Cops3, Hsf1, Cand1, Nup93, Dhx37, Rbm28, Exosc10, Dnmt1, Timeless, Tfdp1, Pus10, Psip1, Ilf2, Ppm1k,
Ttc28, Siva1, Nat10, Trdmt1, Cse1l, Lmnb1, Srsf4, Arhgef39, Trim28, Cluh, Clec9a, Dhx30, Yars1, Rsl24d1, Hoxd10, Lsm5, Pprc1, Gimap8, Depdc1a, Sf3b2, Gcat, Wars2, Atp5mc3, Brca2, Smc2,
Rad9a, Echs1, Limd1, Psmb10, Nkrf, Nup88, Mcm8, Zbed3, Acsl3, Ola1, Snx9, Gnai1, Polr1f, Septin2, Hsph1, Larp1, Fam98a, Ivns1abp, Atad2, Cdc25b, Usp10, Amotl1, Nudcd2, Wdhd1, B4galt6,
Ncaph, Sod2, Pola1, Cyp39a1, Mad1l1, Gpihbp1, Eny2, Wdr82, Eif2b3, Timm8a1, Smchd1, Atp2a2, Zfp367, Tsen54, Gda, Ahcy, Metrn, Tubgcp2, Slc1a5, Nup54, Psmc3ip, Galm, Adh7, Tyms, Trip13,
Alg8, Sack1d, Hspa8, Dcph1, Oip5, Nop56, Pkig, L2hgdh, Ung, Nrm, Ppm1g, Hnrnpul1, Stard4, Atp6ap2, Mindy3, Rasa1, Nelfcd, Naa50, Spdl1, Set, Dna2, Pcna, Arsb, Ciapin1, Pdcd11,
Parpbp, Fasn, Frrs1, Slc75a1, Mettl16, Bst2, Nav3, Pcbp2, Gtpbp1, Dtymk, Ube2l3, Eif4g2, Ilf3, Pold1, Get4, Nrp2, Ppa1, Gps2, Farsb, Hacd3, Pspc1, Calcrl, fh, Mpzl1, Smg5,
Eif3l, Adk, Ccdc88a, Utp18, Nmral1, Lbr, Gemin5, Dhx15, Tmed5, Nop58, Mospd1, Mrpl13, Ate1, Txn1, Psme3, Lta4h, Rad54l, Gcsh, Gins2, Ckap2l, Bysl, Topors, Gtse1, Vac14, Snrpf,
Mms22l, Vkorc1l1, Poglut3, Prmt5, Pitpnb, Rrm2, Cdh24, Slbp, Cc2d2a, Sgsm3, Cdca8, Slc45a4, Got2, Lgals8, Ccsap, L3mbtl3, Adsl, Garre1, Rtraf, Qtrt2, Plscr2, ZNF280B, Cebpz, Itih5, Rnf144a,
Spc25, Lrpprc, Wipi1, Gmds, Sumo3, Wdr18, Pimreg, Nup133, Dcaf13, Cnot3, Rps6ka3, Lipg, Fbl, Zwilch, Anln, Ppil1, Xpo5, Psmg2, Uvrag, Dnajc2, Rfc3, Zmynd19, Ndufaf4, Nucks1, Fen1,
Ndufb11, Rdx, Gnptab, Gtf2h1, Ctcf, Ndrg3, Ddx24, Dgkd, Tal1, Ccnb1, Prcp, Gtf2i, Kif16b, Smarca5, Suv39h1, Kif23, Sp100, Ptpa, Ptpn4, Knl1, Etaa1, Aqr, Chchd4, Arhgap11a, Rcbtb2,
Tomm70a, Fnip2, Cs, Mpg, Aprt, Cbfb, Pole3, Fastkd2, Pald1, Nudt9, Utp20, Hirip3, Ctc1, Ndufa10, Srsf7, Ncbp1, Ube2e3, Gmps, Snrpb2, Selenop, Scrib, Cct3, Myzap, Phf19, Cnot2,
Cenpe, Neurl3, Etf1, Nono, Npm1, Hspa4, Pds5b, Ube2c, Rrp15, Snu13, Nrp1, Psmb7, Hnrnpll, Nup155, Ybx3, Knstrn, Celf1, Med22, Casp3, Mns1, Top2a, Fanci, Dctpp1, Kpnb1, Kif18b,
Cacybp, Hcfc1, Mcrs1, Tpx2, Cenpl, Bcl2l13, Blmh, Cct4, E2f8, Fancb, Anapc1, Ttc39b, Wdr43, Tcea1, Atp5mc1, Carnmt1, Fam111a, Adamts12, Eci1, Nek6, Tomm22, Atm, Kpna4, Ncapd3, Hnrnpa3,
Abce1, Ewsr1, Lig1, Gpd1l, Enoph1, Il6ra, Pmepa1, Gar1, Vps26a, C1qbp, Tmem44, Ncapd2, Fancm, Afg2a, Cenpf, Psma5, Hells, Bub1b, Ppp2r5d, Aatf, Nudcd1, Nek2, Tex10, Ndc1, Acsl1,
Xpo7, Vps35, Tk1, Spag5, Rbm3, Prkd2, Exosc8, Eif3a, Cyria, Acsl5, Rpl10, Med14, Knop1, Eif5a, Ahctf1, Ppp1ca, Slc25a5, Wdr12, Asap2, Ddx20, Tanc1, Ecd, Fxyd1, Plxnd1, Nol6,
Trappc13, Fabp5, Srrt, Hyou1, Cdca3, Anapc5, Lrrc8b, Hnrnpab, Dgkz, Suv39h2, Kti12, Mef2c, Ubqln4, Elmo1, Hoxd8, Fli1, Ttc7, Oxa1l, Gtpbp10, Tbc1d4, Adgra3, Cyc1, Hmgn2, Mast2, Ccl2,
Bard1, MORC2, Ftsj3, Pmpcb, Akr1b1, Idh3g, Ucp2, Acin1, Sntb2, Csrp2, Smarcd2, Cenpa, Pcca, Cntrl, Tasor2, Srsf3, Ube2s, Flvcr1, Rnaseh2b, Rpl30, Pus1, Xpo1, Ssbp3, Snrpg, Prim1,
F2rl3, Serp1, Mrpl42, Cnbp, Impdh2, Syne3, Polr2m, Ccnb2, Snd1, Arl15, Smc6, Prdx1, Rrp1b, Nin, Magohb, Gle1, Vash2, Lmo2, Mex3c, Ak2, Cd320, Haus3, Slc5a3, Gmnn, Tmem158,
Nxt1, Ska1, Gja1, Nufip2, Cpsf6, Ipo9, Atp5f1c, Smpdl3b, Plk4, Dut, Mcm4, Abcb1b, Ssrp1, Cenpi, Rmi2, Sox18, Haus5, Ints3, Rrp12, Tle4, Nup107, Tamm41, Hmgb1, Hs6st1, Aarsd1,
Plp2, Tmed1, Dtl, Uchl5, Cd276, Lgals9, Tspan6, Ctnnbl1, Eogt, Reps1, Ppat, Hmga2, Ywhaq, Ptges3, Elovl6, Mthfd1, Rps27l, E2f2, Polq, Ppp4r3a, Haus6, Smc3, KIF4A, Scarb2, Tpcn1,
Cdc7, Smc4, Fbp1, Ctsl, Stard7, Ticrr, H2az1, Sfxn1, Mrps6, Ddx31, Eif1ax, Nopchap1, Clcc1, Incenp, Gins1, Rpn2, Shcbp1, Josd1, Tbc1d5, Mtdh, Cops4, Pdia5, Polr3b, Vcp, Cd200,
Eda2r, Cdc25c, Larp7, Nuf2, Kpna6, Hmgb3, Thrap3, Bop1, Hmgb2, Prelid3b, Grn, Bclaf1, Mrto4, Usp15, Sipa1, Chaf1a, Chek2, Ddx39b, Mettl1, Arl8b, Rpa1, Tmem123, Zfp28, Cpap, Smc5,
Cdca2, Mcm2, Sec23b, Ptma, Canx, Eif4ebp2, Nrep, Hspe1, Ubn1, Prc1, Cad, Itga1, Aaas, Htra2, Ddx39a, Mis18bp1, Rad18, Cd164, Parp14, Atf6b, Nde1, Cgas, Pus7l, Ppic, Lysmd2,
Phb1, SGO2, Clspn, Eif1ad, Cep57l1, Ltv1, Asf1b, Slc14a1, Spp1, Rnf220, Gins3, Dbr1, Nop2, Pycr3, Tra2b, Alg10, Slc16a6, Laptm4b, Nnt, St6galnac4, Metap2, Rbm19, Helq, Ckap2, Oat,
Mphosph10, Ermp1, Ctbp1, Ccna2, Dcps, Dot1l, Elapor2, Ttll4, Alad, Col13a1, Prr11, Crlf3, Tgfbrap1, Actl6a, Nbas, Kpna2, Pdap1, Cct7, Sgo1, Nup98, Gpsm2, Cct6a, Txndc5, Poglut2, Faf1,
Pitpnm2, Pdlim1, Rcl1, Morc4, Abracl, Mcmbp, Pum3, Bzw1, Odf2, Miip, Plekho1, Tspan14, Lurap1l, Rtel1, Cpd, Fam168b, Raly, Mcm6, Vrk1, Mat2a, Sf3b3, Hspd1, Timp3, Mrps15, Naa25,
Vars1, Baz1b, Stag2, Pitpnc1, Fdps, Zbed4, Selenoh, Gen1, Pdxk, Ccl5, Ranbp1, Cox8a, Gxylt1, Hnrnpd, Lamc1, Apex2, Saxo6, Bzw2, Nup188, Dis3, Shmt2

Study: GSE242647
